# BRD-K36120694

Organism: Homo sapiens
Source: Harmonizome dataset LINCS L1000 CMAP Chemical Perturbation Consensus Signatures
Set type: small molecule perturbation
Association: gene-small molecule associations by differential expression of gene following small molecule perturbation
Measurement: gene expression by L1000 assay

Increased expression (187):
AGR2, CSF2, EIF4EBP1, RRP12, ADGRE5, VPS37B, PYCR1, DVL1, TAF6, H1-0, CDA, SLC25A37, IL17A, BCL2L11, PGCKA1, SLC43A3, HK1, STK24, NFKBIE, CHST7, TMEM184B, DNAJB2, TNIP1, FHL3, SLC9D1,
MICALL1, RPH3AL, LTBR, GRWD1, PDXK, MAGEC1, KLF9, BBIP1, MLST8, RAB31, SYNJ2, WDR1, BACE2, SLC25A13, CHKA, POMGNT1, SSX3, FSTL4, CDKN2B, FKBP2, AKR1B1, TBC1D1, BASP1, KYNU, METTL22,
ALX1, KCTD5, GMPPA, FOSL1, FZD7, RHOF, SLC43A1, LILRP2, SLC39A4, COCH, POLR3D, DGKD, ARHGEF2, IRAK1, G0S2, OR7E14P, HTRA2, CHRNB1, DUSP5, PTGES, GGA1, GNA11, PRKRIP1, C11orf24, CDC42EP2,
ANXA5, ERGIC3, PACS2, POFUT2, INTS3, CNKSR1, FKBP11, SPHK1, DKK1, METTL1, ZNF783, IL1B, OAT, YARS1, HSPA1A, SLC12A6, COMMD4, RNF220, U2AF2, CSTPP1, PRMT1, HDGF, VPS51, MMS19, MPG,
ERG, SFXN3, TRIB3, NFE2L2, ZNF202, SKI, UBE2G2, FPGS, MARK2, RIOX2, EGR1, CHST11, DDIT4, MICAL2, PDGFA, SGCA, PGAP6, PFN1, MIR600HG, PRELID3A, UBASH3A, ATP2B1, INTS11, ESRRG, NOP14,
SCAPER, SFN, PDLIM4, NXN, NADK, NT5C2, DAP, PPP1R15A, ERCC1, GTPBP1, IL7R, SPHK2, STC2, CKAP4, S100A3, ATF4, SLC37A1, RIPOR1, AQP3, UGDH, KPTN, OPN3, PFAS, IPCEF1, SLC7A11,
SMAD3, KHNYN, PICALM, PAPPA2, MYO5C, CCN2, IL11, CEBPB, SOX9, SMURF1, TRIM16, CSNK1E, NME4, SH3BGRL3, PPP3R1, GFOD3P, UGGT2, TWNK, ALG12, SLC52A2, USP3, KCTD15, SLC35F2, GTF2IRD1, USP7,
TRMT1, EGFL7, AARS1, LSS, CAMKMT, PGD, ODAM, TMC5, SNAPC1, CBLB, STIP1, SHMT2

Decreased expression (225):
TOP2A PGRMC1 ZNF451 ISOC1 CCL8 PRODH TLR3 CKAP2 CDC23 KPNA2 TMEM35A LINC00623 CPNE3 NUP42 GLO1 TWF1 TBK1 NSF ASPA HTATSF1 C2 LMNB1 RHOT1 SYPL1 LSAMP
TMPO AVL9 CCL2 STAU2 POM121L2 LRRC36 SNX10 ADCYAP1 REST VSNL1 GOLGA8H TASOR PSMA2 SLC25A28 RAB22A OLFM1 HTR3A ZNF701 NOX1 PRKY KIFC1 SIGLEC1 RNASE1 MOB1A C1GALT1C1
ATP6V0E1 TRPC6 TRIM22 DNA2 SLC35A1 TTC1 CFI DCPH1 MC2R HMGB3 BAZ1A HOXD1 SNCG RNF139 CYP2J2 ZNF682 ZNF671 TGS1 TROAP ZNF75D BUB1B SELENOP VPS26A GPR153 CAND1
C5orf15 YTHDF2 ATP5IF1 DNM3 NXF3 ANGPTL4 UBE2D2 GGCT ZNF217 LINC01587 LARP4 SOX17 OSBPL11 MFF MRPS22 DUSP11 KLK8 PCMT1 UBE2A ALDH9A1 UBE2W API5 MMP26 XPO1 TMEM9B
GGNBP2 FBXO9 KIF20A DNTTIP2 SACM1L CTR9 MYCN VPS4B SCGB2A1 COL1A2 NTNG1 SPTLC1 MBTPS2 BBOX1 MXRA5 KLK7 TMEM176B DMXL1 CFB CIT EIF4G2 ASCL1 ICMT MSH6 TCP11
C1QB ZNF204P TRH CLEC4E FAM13B WASHC5 STX16 RARS1 PDCD10 CCNA1 SEMA5A CD46 OR1G1 ARFGEF1 SCN1A ASF1B KCNA1 DPY19L1 ZNF24 TMEM70 TRAPPC13 NDUFA8 RAPGEF5 PRPSAP1 F8
B3GALT4 PSMB8 BLCAP ZNF816 PLEK FBXL5 CHST4 ZSCAN9 ODAD2 CA1 ACAP2 SPTSSA CEACAM1 ANKHD1 ZNF528 SLC7A4 BUB1 UNG SYT13 IK GH2 FEM1B SLF2 EIF4A2 GPNMB
HSDL2 RTP4 RESF1 KHDC4 CEP55 CXCL10 PTGS1 HLA-DOB CYCS TRIM21 CCNG1 SS18L1 ENDOU ZNF839 GLYAT TARDBP CLEC1B SENP5 LMAN2 MAP4K1 DDX3Y GFM1 GLE1 RARRES2 PSMC1
RAB33A SSTR4 HSPB8 OR3A3 PGR RMI1 DHFR OR1E1 FOXN2 MTO1 NAE1 TDP2 ASNSD1 MOGAT2 PPP2CA COL3A1 PRKAR1A TOB1 RBBP7 PIGN NOL11 NLGN4Y DCLRE1A HCCS STMN1
